Organism: Rattus norvegicus
Source: Enrichr library DrugMatrix
Set type: genes differentially expressed in rat or human cells and tissues after a compound
Resource: https://ntp.niehs.nih.gov/drugmatrix/

Up-regulated or higher (279):
Ifrd1, Mrpl16, Napa, Pdcd6ip, Anxa1, Rpsa, Prph, Nedd4l, Gbe1, Me1, Cp, Aadac, Mdh2, Asgr2, Psmc2, Serpina10, Ndufv2, Usp33, Ugdh, Enpp2, Arl8b, Mrpl9, Sephs2, Psmd12, Pck1,
A2m, Cyp51, Nr1i2, Serpina3c, Ctsl, Tars1, Htra1, Psmb7, Selenof, Snx5, Psmb4, Enc1, Tmem97, Cdc42ep4, Uba2, Itpa, Slc2a2, Ugt2b15, Sdf2l1, Akr7a3, Bach1, Cyp2c22, Cstb, Lurap1l, C1qa,
Chst10, Eif2s2, Cnppd1, As3mt, Washc3, Csad, Rps17, Stt3b, Col18a1, Tgoln2, Cul3, Acsl3, Vps51, Gckr, Herpud1, Ube2b, Avpr1a, Zfp354a, Rps10, Tmem14c, Hmgcr, Slc19a2, Pxmp4, Cmc1, C9h2orf69,
Luc7l2, Timm10, Srsf11, Ca3, Yipf1, Tfam, Sds, Rps6, Tmem223, Tmed9, Slc22a1, Pon1, Rpl12, St3gal6, Rpl21, F10, Nifk, Nme2, Chka, Emc3, Mogs, Psme1, Rapgef5, Dgat2, Tmem205,
Itpr3, Rps20, Aadat, Rbp1, Atp6v0b, C5l1, Sc5d, Ndufa3, Cdc50a, Eif5, Swi5, Rbis, Serpina3m, Son, Il6r, Cyp2a2, Cops4, Grpel1, Cox7b, Ahcy, Rnf139, Uqcc2, Nob1, Abcb11, Pnrc1,
Slc22a18, Fabp2, Cdkn1a, Fam98a, Emc2, Crem, Txn1, Gmfg, Pkdcc, Nop9, Rpl32, Eif4a1, Cfap20, Rps15, Acadm, Atp1b1, Pfdn1, Fasn, Cdo1, Glod5, Pgcka1, Fkbp11, Hmga2, Clpx, Zfand6,
Naxe, Pcsk7, Cd74, Atp5mc3, Ran, Ptger1, Apoa1, Mif, Ivns1abp, Tsc22d3, Pop5, Mag, Trpm7, Ndufb8, Tob2, Acaa2, Rarres2, Dnajc15, Banf1, Lrrc42, Med21, Ssr2, Zc3h15-ps3, Fcgrt, Itih4,
Nexn, Apoa2, F5, Sar1b, Ldha, Tacr1, Nme1, LOC100125365, Minpp1, Sert1, Psmb3, Tm9sf2, Mrps7, Tsku, Cebpa, Secisbp2l, Apoc1, RGD1561181, Ephx1, Mrpl53, Gck, Cyp7a1, Aifm1, Lage3, Immt,
Ivd, Rpl39, Hp, Msrb1, Rps3a, Rnf128, RGD1565157, Glul, Mgat3, Tmem256, Map4k3, Ltap1, Ttn, Glrx3, Rdh16, Tat, Isyna1, Col4a1, Klf9, Nedd8, Mtarc2, Pabir1, Sub1, Agxt2, Per1,
Serpina3n, Slc25a25, Araf, Yrdc, Mal2, Psma6, Usp3, Rpl35a, Nupr1, Kmt2b, Ibsp, Pigu, Cd2ap, Popdc2, Slc38a2, Amfr, Rida, Fabp1, Clk4, CES5, Ppa1, Vdac2, Tmed7, Myh9, Kcnt1,
Retreg1, Sf3b2, RGD1563521, Eif2s1, Fetub, Rpl10a, Nptxr, Plekhf1, Ubl3, Canx, Dnaja2, Nudt4, Smad5, Mfsd2a, Hsd17b10, Polg2, Baat, Cisd1, Cyp3a18, Vmp1, Scarb1, Pecr, Commd6, Pfdn5, Hspe1,
Nlgn2, Prdx4, Mgat4b, Rpl29

Down-regulated or lower (321):
Abat Abcc6 Abhd14b Acaa1b Acadvl Acly Acox1 Acox2 Acsl1 Acsl4 Acy1 Adh1c Adhfe1 Adi1 Adtrp Ak3 Akap4 Akr1c14 Akr1d1 Alb Aldh3a2 Amacr Anapc5 Anp32a Aox1
Apoa5 Arap1 Atp5f1a Atp5f1c Atp5f1d Atp5pb Atp5po Bckdhb Bkgd Bri3 Bsg Btbd2 C13h1orf115 C1galt1c1 C1h19orf12 C1qb C1s C3 C4bpb C9 Ca5a Calm3 Cavin3 Cbs Ccdc47
Ccl22 Ccl6 Ccs Cd14 Cd1d1 Cdh1 Cept1 Ces1c Ces1e Cfi Cfl1 Cideb Cisd3 Clcc1 Clp1 Clu Comt Cops9 Copz1 Cpb2 Cpn1 Cpq Creg1 Cth Ctsh
Cxcl12 Cxxc5 Cyb5a Cycs Cyp1a2 Cyp2c11 Cyp2c6 Cyp2e1 Cyp3a23-3a1 Cyp3a9 Dab2ip Dcxr Ddc Decr1 Degs1 Depp1 Dhrs1 Dhtkd1 Dmac1 Dmgdh Dpys Dram2 Dstn Dusp11 Dusp7
Ebp Eci3 Eef2 Ehd1 Ei24 Ephx2 Esd Ethe1 Fads1 Fah Fahd1 Fbp1 Fem1b Fez2 Fgb Fh Fmc1 Fmo5 Ftcd Fth1 Furin G0s2 G6pc1 Gars1 Gc
Gda Gdi2 Gfm1 Gjb1 Gls2 Glyatl2 Gne Gnmt Gsap Gsta2 Gstm1 Gsta3 Gucy1b2 Haao Hal Havcr1 Helz2 Hibadh Hmgn1 Hnrnpk Hrg Hsbp1 Hsd17b6 HSD3B Hspa5 Hspa8
Iah1 Icam1 Id3 Idh3g Ifngr1 Il33 Inhbe Inmt Insig2 Ip6k1 Isca2 Itih3 Jade1 Kank1 Klc4 Pnp Klkb1 Kmo Kynu Lamp1 Lamp2 Lcat Ldhal1 Lgals8 Lias
LOC120102456 LOC498277 LOC679725 Lrpprc Lypla2 Map2k1 Map2k5 Mavs Mbl1 Mgst1 Micos10 Mpc1 Mpnd Mrfap1 Mrpl18 Mrps35 Msmo1 Mst1 Mtch2 Mxd4 Ndufa10l1 Ndufb10 Ndufb7 Ndufs7 Nedd4
Nfe2l2 Nherf1 Nit2 Nlrp6 Nme3 Npm1 Nr1h3 Nr1h4 Nrep Nsdhl Nudt7 Oaf Orm1 Osgin1 Otc P4hb Pah Papolb Papss2 Park7 Pbld1 Pccb Pdia4 Pdlim1 Perp
Pgam1 Pgk1 Pgrmc1 Phb2 Pigr Pitpnb Plekhb1 Plpbp Pmpca Pmvk Pon2 Ppif Ppm1a Ppp1r3c Prdx1 Prdx2 Prelid1 Prkd3 Prodh1 Prodh2 Psma1 Psme2 Psmg1 Ptgr1 Pttg1ip
Pxmp2 Pyroxd2 Rab5if Rcbtb2 Rdh7 Retsat Rfk RGD1564906 RGD1565889 Rnase4 Rnasek Rnf10 Rpl23 Rpl6 Rps19 Rraga Scp2 Sdhb Selenbp1 Selenop Serpind1 Serping1 Sft2d2 Shfl Shmt2
Sigmar1 Slc25a10 Slc25a3 Slc25a30 Slc27a2 Slco2b1 Smim14 Smpd1 Snrnp25 Snw1 Sod1 Spp2 Sqor Src Srd5a1 Ssna1 Stac3 Stard10 Stmp1 Sult1a1 SULT1C1 Sult1e1 Sult2a1 Taldo1 Tcp1
Thada Timm8a1 Tm4sf4 Tmed2 Tmem176a Tmpo Tst Tubb4b Ube2l6 Ubqln1 UGT1A6 Upb1 Uqcrc2 Uqcrh Vdac3 Vtn Wbp1l Wfdc2 Wsb2 Zfp36l1

Gene set: Warfarin-0.25 mg/kg in CMC-Rat-Liver-3d
